CPC008 MCF7 24H-BRD-K01896723-10.0
Homo sapiens, Enrichr library LINCS L1000 Chem Pert

Set type: genes differentially expressed after treatment with a drug or compound
Resource: https://clue.io/

Up-regulated or higher (114):
COX7C, CPSF7, IL12A, ACAA2, PPIA, RADX, INPP5D, HAVCR1, NTRK2, AHCYL2, PMEPA1, PCMT1, CARMIL1, ASAP2, IDH3A, ITGA2B, PRKX, NPR2, TBC1D1, ID3, ZNF148, KIF22, ALOX5AP, PGF, CNPPD1,
HNRNPA3, FTSJ1, HAX1, PPFIBP2, ATXN2L, BBIP1, KIRREL1, PRPF18, NEU2, CALU, IFNW1, ATRAID, ADRA1A, ITCH, CPQ, PKP3, H2AX, ARHGAP33, CACNA1I, RAB3GAP2, P2RY14, KRT31, MVB12B, TRIM38, NPR3,
CBLB, DTNA, DPT, KLHL20, ARHGAP19, HAB1, PRDM5, LILRB3, C1orf56, OPRPN, ITIH3, WFDC8, SHTN1, ACSBG1, COPZ1, EI24, KDM4A, SEC63, CAPN10, CLOCK, PTPRF, CCL17, KARS1, ECEL1, IGFALS,
NOX4, TANC2, TAF6, PPP2R5D, TBX10, DLEC1, HBB, AKAP9, HUS1, ATXN10, TM4SF1, DDX28, GYG2, PGD, KCNJ3, IMPG1, HACL2, DTX2, TCP10L, TM9SF1, XK, ULK2, ID4, LOX, ARHGAP22,
HTR5A, ARHGAP28, CDK10, CCND2, NPAS2, LDLRAP1, P2RY2, UBQLN2, MPP3, ATOSB, FAM149B1, AGER, UGCG, ZWILCH

Down-regulated or lower (172):
CALML5, ANGPTL2, GNPAT, CYP4A11, FOXA2, CD6, GBE1, TNFRSF21, HADHB, AGK, CCNT2, AURKA, DAXX, ERAP1, ESRRA, KIF14, SGCB, MNAT1, CCDC33, NNT, HROB, ADCY1, SLC25A14, ATXN7L1, ARG2,
ASMT, CNTLN, ZNF586, GATA3, KLHL21, CYP20A1, GNPDA1, CTSD, IFNA2, CEP112, JADE2, CALM1, BRD4, CASP3, DHRS2, TSPAN3, DNAJA3, HMG20B, RHOV, WASHC4, CRB1, AGRP, FLNB, FUBP3, ICAM1,
DDX19A, HSP90AB1, B3GNT1, KLF9, EML3, FKBP4, ANXA5, PSMD2, BLOC1S1, CTNND1, AP3S2, AURKB, PHGDH, TMEM97, CREBBP, SORBS3, CRYZ, ICAM3, ASIC3, ACRV1, CENPC, GOSR1, EXOC3, TASOR2, TIMP2,
ADGRG3, CAPNS1, DMPK, FBXO11, HS3ST1, CHIC2, HNRNPDL, BTG1, CDC42BPA, DTYMK, CNOT4, PSME2, TSR3, CYP27B1, CD4, ASPH, FBRS, ASPN, ABCD2, HTR3B, ATP2C1, BTG3, CNIH1, BABAM2, HIF1AN,
ABCF1, SESN1, CCNL1, EED, HDGFL3, ANXA11, HIP1, CCT8, BAD, USP14, SKIC2, EDNRB, ARHGAP25, EGFR, GPR161, GADD45A, CAMKK2, GLUD2, CASKIN2, CGGBP1, ATP9A, ALDOC, ELF5, ARSB, GFER,
PARP1, DNALI1, TRAPPC6A, HIKESHI, STAT5B, KAT6A, INPP1, GGTLC2, KHDC4, NUSAP1, ASGR2, NUP93, BSPRY, GJB1, ARHGAP28, ABCG1, TMCO1, LYRM9, AMZ2, CASP10, GNG11, JMJD6, ASB1, ARIH2, AMT,
NPEPL1, ANKRD55, CA12, HFE, METRN, CEP83, CD3G, DUS2, DEGS1, HAND2, FGFR2, EEF1D, RALA, IARS2, DYRK1B, RAB11B, HOXD10, CHD3, GPRC5B, CPSF1, CDK9, CDON
